Organism: Homo sapiens
Source: Enrichr library LINCS L1000 Chem Pert
Set type: genes differentially expressed after treatment with a drug or compound
Resource: https://clue.io/

Up-regulated or higher (200):
AASS, ABCC3, ABCF2, ABCF3, ABI2, ACOX1, ADAR, ADARB1, ADCK2, ADCYAP1, ADH5, AGRN, AKIRIN2-AS1, AKR1A1, AKR1C3, AKR7A2, ALOX5AP, ALPG, ANKRA2, ANXA2P1, ANXA2P2, AOX1, APOE, APPBP2, ARHGAP11A,
ARHGAP19, ARHGAP22, ARID1A, ARID4B, ATP6V0A1, ATP6V0E1, ATXN2L, AURKA, BAP1, BAX, BBX, BIRC2, BMP3, BRD3OS, C1QA, C2CD2L, CA4, CACNA1F, CACNG4, CACNG5, CALU, CAPRIN1, CARD10, CASKIN2, CCDC144A,
CCDC30, CCHCR1, CCNA2, CDC14A, CDC20, CDH17, CDK13, CDKN2D, CEP68, CEP72, CEP76, CEP85, CFH, CGREF1, CHN2, CHRNA2, CLEC4A, CLN8, CLU, CNTNAP2, COL11A1, COLGALT2, COPS7B, COPS8, COX7C,
CPA2, CPNE6, CREB1, CRISP1, CROCCP3, CRY2, CRYGB, CRYGC, CS, CSF2RA, CTAGE11P, CTNNA1, CXCR6, DBP, DCAF11, DDX31, DDX52, DHRS12, DICER1, DKFZP434A062, DKK3, DMTN, DNAJC6, DPM2, DPT,
DTX2, ECH1, EDEM3, ENSA, EPS8L1, ESD, ETV2, FBXO24, FERMT2, FSHB, GALR2, GAPDH, GFAP, GFOD1, GHR, GK, GNAI3, GPRASP3, GRK6, GTPBP8, H2BC8, HAUS5, HAVCR1, HBB, HHEX,
HIC2, HLA-F-AS1, HSP90B1, ICAM3, ID4, IDUA, IFT122, IGF1R, IKBKB, IKBKE, IL16, IMPG1, INO80B, IQGAP1, ISG20L2, ITGA2, KCNA3, KCTD14, L1CAM, LEPR, LIG3, LOC100499177, LST1, MIA2, MRPL12,
NEU2, NOP14-AS1, NOX4, NOX5, NR3C1, NRF1, NRXN2, NSUN7, OGFRL1, PECR, PIN1P1, PKP3, PLS1, PMM2, PNLIPRP2, PNMA2, PPP2R5B, PPP2R5C, PPP6R1, PRR14, PTGDR, PTK2B, PTPRC, RASGRP2, RBM6,
RRAGA, SFI1, SLC30A3, SNHG20, SNHG32, SNX6, SPAG7, SRCAP, SYNGR3, SYTL2, TATDN2, TCP11L1, TDRD3, TMEM223, TRIM2, TTC23, UGT8, ULBP1, ZSCAN18, ZSCAN2, ZSCAN5A, ZSWIM1, ZWILCH, ZWINT, ZXDC

Down-regulated or lower (156):
ABHD17A ABHD2 ADAM3A ADAM5 ADCY2 ADGRE3 AGER AKR1C1 ALAD ALOX12 AMD1 AMH ANKHD1 ANKLE2 ANKRD27 ANXA2 ANXA3 ANXA5 APAF1 ARHGDIB ARHGEF40 ARL1 ARL6IP4 ARMC8 ARSB
ASB1 ASGR1 ASMT ASNS ATG2B ATM ATP2A3 ATP6V1D BAD BCL6 BRD4 C14ORF56 C2CD2 C7 C8orf44 CABIN1 CADM4 CASP3 CD3G CD47 CDC42EP3 CDC7 CDH18 CDKL5 CHD3
CHRNA4 CLDN9 CLK4 CLPTM1 CNOT4 COA1 COASY COBLL1 CRLF2 CROCC DAXX DCAKD DDOST DDT DDX19A DEGS1 DPP6 DSCC1 DSP DUSP4 EED EFCAB14 EGFL6 EIF2B1 EIF4EBP1
EIF4G1 ELK4 ELMO1 F2R FABP7 FAM171A1 FBRS FER1L4 FERMT2 FGF18 FGFR2 FKBP4 FOXA2 FTCD GABRG2 GABRQ GFI1B GMIP GNAS GNPDA1 GPR161 GPR25 GPX7 GRID2 GUCA2B
GUCY1A2 H2AC6 H2BC5 H2BC9 HGFAC HLA-DMA HMGCR HNRNPC IFNA2 IKBKE IL1B INPP1 JMJD6 LPGAT1 LSR MNAT1 MOG MRPL19 MYL9 NRAS NUDT21 P2RY13 PCM1 PDE4DIP PIP4K2B
POLR1HASP PSME2 PYGL RFX5 RPS6 SHB SMNDC1 SMYD3 STAT5B TENT5A TFDP1 TGFBR2 THNSL1 TIMM17B TMCO1 TRAPPC6A TUBB6 USP14 ZC2HC1C ZNF839 ZNF84 ZNF93 ZNHIT1 ZNRF4 ZP2
ZPBP ZRSR2 ZSCAN12 ZSCAN16 ZYX ZZEF1

Gene set: CPC019 MCF7 24H-BRD-K35424586-10.0
